# LJP006 BT20 24H-XMD11-85H-10

Organism: Homo sapiens
Source: Enrichr library LINCS L1000 Chem Pert
Set type: genes differentially expressed after treatment with a drug or compound
Resource: https://clue.io/

Up-regulated or higher (44):
- H2BC12L (H2B clustered histone 12 like)
- PRDX2 (peroxiredoxin 2)
- DNAJC6 (DnaJ heat shock protein family (Hsp40) member C6)
- SC5D (sterol-C5-desaturase)
- FDFT1 (farnesyl-diphosphate farnesyltransferase 1)
- ENC1 (ectodermal-neural cortex 1)
- SORD (sorbitol dehydrogenase)
- H2BC5 (H2B clustered histone 5)
- LTF (lactotransferrin)
- IDI1 (isopentenyl-diphosphate delta isomerase 1)
- MSMO1 (methylsterol monooxygenase 1)
- PPP3CA (protein phosphatase 3 catalytic subunit alpha)
- CHI3L1 (chitinase 3 like 1)
- SLC25A4 (solute carrier family 25 member 4)
- TOB1 (transducer of ERBB2, 1)
- STXBP1 (syntaxin binding protein 1)
- PRAF2 (PRA1 domain family member 2)
- STAR (steroidogenic acute regulatory protein)
- H2BC12 (H2B clustered histone 12)
- NCAM1 (neural cell adhesion molecule 1)
- H2AC6 (H2A clustered histone 6)
- CYP51A1 (cytochrome P450 family 51 subfamily A member 1)
- HMGCS1 (3-hydroxy-3-methylglutaryl-CoA synthase 1)
- INSIG1 (insulin induced gene 1)
- GSTA4 (glutathione S-transferase alpha 4)
- DDAH1 (dimethylarginine dimethylaminohydrolase 1)
- FZD7 (frizzled class receptor 7)
- NELL2 (neural EGFL like 2)
- ASNS (asparagine synthetase (glutamine-hydrolyzing))
- TM7SF2 (transmembrane 7 superfamily member 2)
- SQLE (squalene epoxidase)
- ATP2B1 (ATPase plasma membrane Ca2+ transporting 1)
- PTGDS (prostaglandin D2 synthase)
- LEF1 (lymphoid enhancer binding factor 1)
- HMGCR (3-hydroxy-3-methylglutaryl-CoA reductase)
- H2BC21 (H2B clustered histone 21)
- JAG1 (jagged canonical Notch ligand 1)
- MAN2B1 (mannosidase alpha class 2B member 1)
- RTN1 (reticulon 1)
- AMDHD2 (amidohydrolase domain containing 2)
- H1-2 (H1.2 linker histone, cluster member)
- CEBPZ (CCAAT enhancer binding protein zeta)
- CREG1 (cellular repressor of E1A stimulated genes 1)
- PRUNE2 (prune homolog 2 with BCH domain)

Down-regulated or lower (74):
CAV1, COL4A1, COL3A1, ADIRF, SFRP4, TNFSF10, RGCC, BEX4, CAVIN1, VCAN, ITM2A, FHL1, LGALS3BP, SORBS3, ARMCX2, CDC42, PSMB10, GUCY1A1, KRT19, MYLK, TSPAN12, HOXA5, CLEC2B, IFRD2, TNFAIP6,
F2R, ENO1, MALL, WFDC2, HMGA1, VWF, JCHAIN, CCN2, PLAAT4, IGFBP7, PLBD1, TM4SF1, HOPX, GUCY1B1, ACKR3, TPM1, PRSS23, PSMB8, VIM, FSTL1, RGS5, ALDH1A2, TFPI2, ZEB1, GUSBP3,
GNG11, PDGFD, TFF1, AQP1, FAM30A, POSTN, CELF2, CRIP1, PECAM1, SPARC, MGLL, TAGLN2, DNAJB6, IGFBP6, CRIM1, TRIP6, OLFML2A, RBPMS, FABP5, ANXA5, ANXA3, ADGRF5, IGF1, EIF5A
